Organism: Homo sapiens
Source: Harmonizome dataset LINCS L1000 CMAP Chemical Perturbation Consensus Signatures
Set type: small molecule perturbation
Association: gene-small molecule associations by differential expression of gene following small molecule perturbation
Measurement: gene expression by L1000 assay

Increased expression (186):
KLHL24, IFNGR1, DNAJC3, UGCG, USPL1, NFIL3, PLEKHF2, CCNG2, HSPA2, ENDOD1, RNASE6, PIGA, ELL2, CCDC28A, MAN1A1, PPP6C, GTF2B, SYBU, HSF2, NEU1, CKS2, YPEL5, TIPARP, KLF9, POLR1D,
PDP1, ARMCX1, FTL, DNAJC6, BUD31, ARL8B, KCNE4, IFI6, ARK2N, IKZF5, CYBB, EIF2AK3, SAT1, SORT1, HDAC5, IGBP1, LDAF1, SPRING1, TMEM183A, SYP, FOXN3, NKRF, PRKAB2, MAP1LC3B, WDR47,
IFI30, GNG7, CPE, SERPINA3, GATM, GNG3, TMEM38B, IDI1, EAF2, TMEM50B, SERPINB8, OSTM1, PLA2G15, ATP7A, MREG, SSR3, HLA-A, ZDHHC3, HBP1, APOC2, RUNDC3B, RBBP5, FOS, IFIT1, RCAN1,
LIN37, RNF38, IRF6, MRPL44, ENTPD7, DYRK3, PAMR1, DEPP1, TBPL1, IRF8, STMN2, FMO5, BAMBI, CASQ2, ACSL4, ISG15, NCF4, OSER1, SERPINI1, NEFM, ANKHD1, KIT, ZNF468, NPC2, SNIP1,
ERP44, HEY1, ALDH2, DNAJB9, SH3BGR, GOT1, LY86, PJA2, TNFAIP3, MAP3K13, RAB14, LGALS3, TTK, CBLB, ANKRD12, GLUL, SNCA, XYLT1, RORA, MOAP1, TFAM, IRF9, LAPTM5, CD74, AGO3,
SORBS1, ENPP4, LPAR3, FBXO34, CCNB1IP1, CCN3, KLHL21, TRIM13, C21orf91, TSC1, PHF11, RAB4B, TMOD1, PREPL, BCL2, ARL6IP1, TLE3, DNAJB4, IRF7, RALA, UBL3, CCDC6, AIF1, CHORDC1, NPC1,
YIPF1, VRK3, GAPVD1, TOMM20, DDX60, USP20, DHRS3, SNX3, CRYL1, VPS26A, WIPI1, S100A14, TAGLN3, MAX, STMN4, MOSPD1, RIOK3, RAP2A, MARCHF2, DCXR, NRIP3, OSBP, AZI2, MICB, NUP58,
GYS1, SELENOP, ZNF394, SLC25A4, RNF6, RHOH, PRPH, ATF3, BPGM, CASP3, PINLYP

Decreased expression (275):
TRAM2 KIF24 CCDC144A CTPS1 TCF12 DDX23 DKC1 SLC15A1 LPA PTH CDH9 TTI1 NAT10 ACOXL BAIAP2L2 ZNF613 LIG3 MYO7B LGSN CTDSP1 JPT2 TTC31 DMP1 KIR2DL4 DCTD
ARHGEF40 GEMIN4 YIF1B CYP2C19 UMPS PLAGL1 TMEM109 HTN3 CFAP43 CARD10 MSL1 BMS1 QTRT2 DDX19A MCM3 KRT36 IMPDH1 NOX3 BTG2 FAM124B OR2F1 PACSIN3 HNRNPD TRMT9B IPO9
SMR3A LAMB1 TRIM44 PLA2R1 SLC4A2 IL12B SMR3B CDH7 XCR1 NETO2 ZNF814 CTDNEP1 TOE1 TNP2 METTL1 PAX4 GPLD1 SLC29A1 SCRN1 NPHP1 PITPNM3 HDAC9 SMAD6 PDE4C EEF2KMT
TGFBRAP1 MTNAP1 NEMF HEATR3 XPO6 BLVRA NCOR2 RFPL1 KNOP1 RTCB MUS81 MGRN1 PA2G4 NMT1 RRS1 TGOLN2 FOLH1B MYO19 HARS2 SMARCC2 TLL1 DDX17 IMPG1 GRIK3 MRM1
SMARCE1 TNIP3 DDX42 SPO11 THNSL1 GLYR1 CYP4F3 ESRRB ERAP2 NOL6 IL5 LOXL3 EMSY GJC2 PCDHA9 PTTG2 CDH8 ANO2 PRORP PLCB2 TNFAIP1 AFAP1 PKD2L2 AGBL3 TFAP4
TLE2 STX16 OR12D3 GABRR1 GABRA5 NOTCH2 ZNF667 DDX46 REV1 ADORA1 H3C1 DEPDC1B VENTXP1 TRMT44 ABCC10 SYCE1L KCNJ10 PPRC1 OR3A3 TRMT61A BMP3 SULT1E1 EVA1B B4GALT2 RHBDF1
MS4A2 EPN3 PSMD11 OR11A1 OR1G1 OR2J3 ACIN1 PPEF2 AKR1D1 EPB41L1 RBMY2FP RUFY1 CEP63 MTMR7 BMP1 PAXIP1 TIMELESS MAML3 MAGEA12 BPESC1 NCK2 MCM6 THOC5 PAFAH1B1 HEXA-AS1
ERCC3 PAPOLB CA6 GLI2 FAAP24 TRIM32 CYP3A43 ZNF696 OR2F2 HTN1 PDC UBE3C OR10H2 SRSF4 TEX12 LCOR TMEM186 AARSD1 SPDL1 FASTK FAM193A CAVIN1 KNL1 MOS KIF18B
TNS2 MRM2 TAS2R8 CSTPP1 PIWIL1 SLC2A4 CST5 RHOBTB2 IFNA8 KPNB1 GARNL3 CLCA3P ITGA3 GPATCH4 WDR77 SPG7 UBE2E3 DLK2 TEDC2 EFS FAM135A UBL4A ZNF287 ZNF512B PTK7
CAMTA2 TRIOBP CNMD EFHC1 C6orf15 METTL13 ZNF783 LCAT LAMA5 ETV4 DPPA4 FANCE MSL3 TSKU OCM2 NDUFS2 GANAB KDM8 ZNF407 DAB1 DENND5B OR10J1 SOX18 MORC2 PFAS
BRD7 SNAPC5 XRCC5 DOT1L KLF3-AS1 EGFL7 MED22 IL17A PLCG1 CBX5 ZNF674 CAPN2 RBFA RAD51D B4GALNT1 ERBB2 A4GNT HOXA10 PDE6C HGFAC DAGLA GFM1 NFYC KCNN4 ROS1

Set: BRD-K24070365
